# K562 ENZASTAURIN 10NM 24H

Organism: Homo sapiens
Source: Enrichr library Sciplex Drug Perturbation Signatures 2025
Set type: genes differentially expressed after treatment with a drug or compound
Resource: https://jaspar.elixir.no/

Up-regulated or higher (500):
SLC20A1, YES1, MBNL2, RPS6, TNIK, VAPA, FUT8, COPE, RPL35, PPP1CC, TAF2, HSPA5, EIF2B3, ABCD3, RNF24, PRAME, SDF2L1, USP36, DOCK8, ZNF346, ITSN2, THADA, ARHGAP11B, DOCK9, KDM4C,
USP24, GFPT1, CCT6A, USP48, CCT5, USP34, ANKIB1, MAP4K3, SNX9, CMC4, PPP1R16B, DCAF7, RLF, CCSAP, SERPINB1, QRICH1, ATG10, DMXL2, RAD9A, LYRM4, TUBD1, PDPK1, DECR1, YEATS2, EDEM3,
RPS23, MED13, CLIP2, TP53BP2, EPB41L1, NCOA3, FBXL4, MYH10, KIF21A, ZMYND8, DCAF6, COA1, DHX32, TCF7L2, CEP83, FBXW7, RSF1, MELK, NUP214, HIPK2, SLC25A17, QSER1, NCOA1, BTBD9, TOP1,
PLS1, TAF1, LIMA1, SORCS1, ASPH, LRP12, GORASP2, ACOT7, SLC35D4, APOE, UBAP2, LETMD1, PRKRIP1, BSDC1, ELL, ANTXR2, ANKRD11, MGST2, TBL1XR1, LDLR, KIF2A, MYO18B, HDLBP, MECR, SSBP2,
CHCHD3, RBM41, MSI2, SLC35G1, ZFPM2, RILPL1, MCM5, TRAF3, CHD6, ANO6, STMN1, GOLGA4, RAB10, SLC35E3, MAPK8, PIK3CA, FAM193B, SNX27, STON2, PIKFYVE, PABIR2, CATSPERB, UPF2, ACAP2, NAP1L1,
ZNF217, GNG5, EIF3E, CSNK1A1, AKR1C2, GCLC, ABCA7, NAA15, PTBP1, TOP6BL, DBF4B, MARCHF3, TRRAP, PIGU, CAMKMT, BCAS3, RPL32, GULP1, COG5, PTEN, UNK, SEC24B, EIF4G1, NFATC2IP, PHKA2,
DENND5A, FBXL13, PDS5B, RCSD1, KPNA6, NOC3L, WDR36, MDC1, UBE2N, NEK7, NVL, OGDH, APPL2, ADAM10, IARS1, SPOP, RERE, ASXL1, GPBP1, SHLD2, GMEB1, PDLIM5, CSNK2A2, TOPBP1, NR6A1,
WWC2, PTPRJ, TBL1X, AFF1, TBC1D32, ZBTB38, FBXO42, PSMD5, GNA13, TRPC4AP, TAC4, TOP2B, CEP85L, UBN1, AKAP1, PPP2R1A, RNASE3, CTTN, NGLY1, EPB41, LYPLAL1, PLSCR1, BMPR2, TEX10, PPM1E,
CENPP, UQCC1, HEATR5A, ENO1, RPTOR, ERGIC1, PIK3C3, MKI67, TLK2, PICALM, ZNF207, SART3, INPP4A, MORC3, SAMD8, WEE1, ANLN, GSK3B, ZCCHC7, RAB11FIP1, RUNX1, CENPK, PRKCA, GABRG3, LNPEP,
TCF12, WWOX, MAP4K5, SLC2A3, PARP12, CALN1, SLC25A37, RBPJ, EIF2AK1, VTI1A, AAK1, COX5A, TRPS1, ATP5PB, WDR82, ESRRB, DDIT3, NT5C2, SLC12A2, SMAD3, SLC52A2, GTF2IRD1, USP6NL, CFAP161, USP33,
ESYT2, RNF138, HSP90AA1, SPTBN1, NUMB, KLHDC10, RSL1D1, VWA8, AIG1, RYBP, NR3C1, NFKB1, PHIP, CDKAL1, TLK1, MYADM, ANK3, HMOX2, IGF2R, CAPN2, SEL1L3, LGALS8, KIFC1, FBXW8, YARS1,
RAD18, RAB27A, RIOK3, LANCL1, TMEM267, ACVR1, RBM33, CDC42BPA, GATAD2A, FGF13, EIF4G3, EIF4G2, FLNC, ST6GAL1, ABCF1, PTPN4, MRE11, P4HA1, OGT, PARP14, LRRC69, RBBP6, SNRPE, FNDC3B, MAPK1,
ZNRF3, PIP4K2A, RABGAP1L, SLC39A3, NPEPPS, FSCN1, TRAP1, MCM4, MRPL52, GXYLT1, KLHL22, CLIP1, GSPT1, COP1, SLC6A8, ATIC, NMU, TBC1D5, UBE2D3, UVRAG, CEP128, TBCD, ANKS1A, SLC38A2, DMD,
STT3B, TRIM56, SLMAP, PTTG1IP, MACROD1, HERC4, H4C8, DIP2A, UBA6, ITPA, RNF130, RPL35A, TUSC3, SUSD6, TRIM5, STAT6, GMPR, NRDE2, CLASP2, ZEB2, RBM26, PHACTR4, MED13L, MGAT5, CPPED1,
PABPC1, ERBIN, METTL21A, PPP1R12B, TUBA1B, MAPRE3, RTN4, WRN, FAM228B, CPEB4, USP47, ZC3H6, XKR3, ACTR3C, BRD4, RAB27B, WDR47, LRRC28, FER, PIK3CG, ZNF37A, ZNF3, MAP3K5, CAMKK2, RAPGEF2,
CTDSP1, PDE6D, YWHAG, HSP90AB1, RBM6, RNF216, CMAS, SMYD3, TANGO6, AFDN, TAMM41, CADM2, CCNL1, PTPRB, DYNC2LI1, AHI1, KAZN, KCNQ5, PCCB, TTC7B, AKIRIN2, METTL17, KMT5B, IARS2, KYNU,
STX8, PDIA5, NOL10, ZNF611, SPPL2A, DYNC2I1, BABAM2, CANX, DDX17, PHKB, RNASE12, EPAS1, MYO3B, PEAK1, FAM13A, ELMOD3, WAPL, FTL, SRPK1, PCNT, SNX29, RRM1, SORT1, PAN3, TSLIG1,
HSP90B1, CMC1, LRRC4B, CCT4, EIF4B, LARS1, SFXN1, PREPL, EIF2S2, EMP3, MTHFD1L, STXBP5, ARFGEF2, CMSS1, HNRNPA2B1, KNL1, LRRC57, ITGAV, KIF13B, NF1, HIP1, CCDC18, ZNF83, PDIA6, APLP2,
GAPVD1, PDS5A, TAOK1, SPIDR, ZNF638, FHIT, SIN3A, WNK1, NIPSNAP2, DNAJC1, KLHL24, NCOR1, BCLAF1, MACF1, TRIP12, SHQ1, PARD3B, PTBP3, HBE1, SMC4, NIBAN1, HCFC1, RBM28, NBEAL1, PAPSS1,
CHFR, TMEM65, ECD, JARID2, CUX1, POU6F2, DGCR8, BIRC5, ZBTB20, RABGEF1, RBMX, CALU, TMOD3, CORO1C, ZNF789, RGS10, SNRPD3, GPATCH2L, MYO9B, FNBP1, LRCH3, EPPK1, ATP1B3, TBC1D9B, SLC38A1

Down-regulated or lower (498):
AAGAB, ABCB7, ABHD12, ABHD5, ABL1, ABL2, ACSM3, ACSS2, ADAMTS3, ADGRV1, ADIPOR2, AFF4, AFTPH, AGL, AGO3, AGPAT3, AGPAT4, AHCYL1, AKAP8L, AKAP9, AKIRIN1, ANGPT1, ANK1, ANKRD12, AOPEP,
AP1G1, AP3B1, AP3D1, APBA2, ARHGAP15, ARHGAP5, ARIH1, ARL15, ASH2L, ATAD2, ATAD5, ATG2B, ATM, ATP11B, ATP5MC3, ATP6V0A2, ATP6V0E1, ATXN7L1, BCAP29, BHLHE40, BMAL2, BMP2K, BRAF, BSG, CAB39,
CAMSAP1, CAP1, CAPZB, CASP8AP2, CBFB, CCDC57, CCDC91, CCND3, CDC27, CDC45, CDK17, CELF2, CENPF, CEP295, CEP85, CERS6, CFLAR, CHMP4B, CHSY1, CKAP5, CLIC1, CLIC4, CMIP, CNNM2, CNOT10,
CNOT4, CORO2A, CRADD, CRK, CRKL, CRPPA, CSPP1, CSTPP1, CTSD, CUL2, CUTA, CYRIB, CYTH3, DCAF10, DCHS2, DDOST, DDX56, DENND1A, DHX15, DHX29, DHX35, DIAPH1, DIP2B, DLK1, DNAJC3,
DNAJC6, DNAJC9, DNASE2, DNM2, DOCK11, DOCK2, DPP8, DTNBP1, DUSP16, DYNC1H1, DYRK1A, E2F3, ECHDC1, ECPAS, EFCAB10, EGLN1, EHBP1, EIF3H, EIF3I, EIF4E, EIPR1, ELL2, ELOF1, ELOVL5, ELOVL6,
EML4, EMSY, EPC2, EPRS1, EPS15, ETNK1, ETV6, EXT1, FAM117A, FAM120A, FAM168A, FAM168B, FAM193A, FAM222B, FANCA, FANCI, FASTKD1, FBXL20, FDPS, FKBP5, FLNA, FNBP4, FNDC3A, FOXJ3, FOXN2,
FOXP1, FRRS1, FRYL, FXR1, GAB2, GABPB1, GAK, GALNT1, GAPDH, GARRE1, GART, GATAD2B, GCLM, GDA, GDI2, GLO1, GMPS, GNAQ, GNGT1, GNPDA1, GOLGA2, GOLPH3, GOT2, GPC5, GRID1,
GSE1, GTF2F2, GTF2H1, GTF2I, HAT1, HBG1, HBG2, HBS1L, HDAC2, HERC1, HERC2, HMGCS1, HNRNPU, HPRT1, HS2ST1, HSD17B11, HSPA9, IDH2, IGF2BP3, IGSF1, ILRUN, INTS1, IPO7, IREB2, ITPRIP,
JUP, KANSL1, KATNBL1, KDM2A, KDM5C, KHDRBS1, KIF14, KMT2A, KRT8, KYAT1, LAMP2, LATS1, LCLAT1, LHFPL2, LIN54, LMTK2, LPIN1, LPIN2, LRIF1, LRP6, LRRC8B, LSG1, LSM14A, LUC7L3, LUZP1,
MAML2, MAML3, MAN1A2, MAP2K1, MAP3K20, MAST2, MCAM, MCM9, MCU, MED27, METAP1, MFGE8, MFN2, MIA3, MINDY2, MMS19, MORF4L2, MOSMO, MRTFA, MSH2, MSH3, MTPN, MYH9, MYLIP, MYO16,
MYO19, N4BP2L2, NAA25, NAA40, NBAS, NCALD, NCAPG2, NCKAP1, NCR3LG1, NDFIP1, NDUFAF2, NDUFS1, NFE2L2, NFIB, NMD3, NOL4L, NOP58, NPLOC4, NPRL3, NSD1, NUFIP2, NUP133, NUP153, NUP98, OLA1,
OSBPL8, OTUB1, OTUD7B, PARD6B, PARN, PBRM1, PCCA, PCDH9, PCSK7, PDIA4, PELI1, PHC3, PHF20, PHF21A, PHF3, PIBF1, PIGN, PITPNA, PKIB, PLCL1, PLEC, PLEKHA5, PLEKHM2, PLIN4, PMEPA1,
POLA1, PPA2, PPFIA1, PPHLN1, PPIB, PPP1R10, PPP1R12A, PPP4R1, PPP6C, PPTC7, PRDX1, PRKAA1, PRKAR2A, PRKCB, PRKCSH, PROC, PROS1, PRPF3, PRR14L, PRR16, PSMA1, PSMB1, PSMB2, PSME4, PTBP2,
PTPN11, PTPN12, PTPN2, PTPN7, PTPRA, PTPRS, PWP1, RAD23B, RAD51B, RANBP9, RAPGEF1, RARS1, RBFOX2, RBL1, RBM20, RBSN, RCL1, RCOR1, RDX, REV3L, RFX2, RFX3, RHBDD2, RHD, RHOT1,
RMDN3, RMND5B, RNASE1, RNF168, RNF169, RNF217, RNF38, RORA, RPL18, RPL27A, RPL28, RPL30, RPL37, RPL7L1, RPLP2, RPN2, RPS11, RPS16, RPS18, RPS27A, RPS29, RPS5, RPS6KA5, RPS8, RRP36,
RSL24D1, RUFY1, SAP130, SCAF4, SCAI, SCARB1, SCYL1, SDCCAG8, SEC11A, SEC13, SEC14L1, SEC24D, SEPTIN6, SFMBT2, SIK3, SIPA1L1, SKA2, SLC12A6, SLC16A1, SLC25A42, SLC39A11, SLC3A2, SLC7A6, SMARCAL1, SMC1A,
SMG6, SMIM44, SMPD4, SNAP29, SNRNP40, SNRPD2, SNTB2, SNX8, SOX5, SOX6, SPECC1, SPIRE1, SPRED1, SPTLC2, SRGN, SRPK2, STIM1, STIP1, STK40, SUMF1, SUPT3H, SUPT6H, SUZ12, TAF15, TANK,
TAOK3, TAPBP, TCP1, TEAD1, TET1, TET3, TFCP2, TFF1, TFR2, TFRC, TGFB1, THOC1, TIMM44, TIMP1, TLN1, TM7SF3, TMC6, TMEM116, TMEM135, TMEM245, TMEM39B, TNPO1, TNPO2, TOP3A, TPM3,
TPR, TRAK1, TRAPPC12, TRAPPC8, TRIM24, TRIM37, TRPM7, TSPAN14, TXLNA, TYK2, TYW1, U2SURP, UBAP2L, UBE2D2, UBE2G1, UBE2K, UBE2L3, UBE2Q2, UBE3A, UBR1, UBR4, UGGT2, UQCRH, USP32, VCL,
VKORC1L1, VMP1, VPS13B, VPS13C, WDR7, XPO7, XPR1, XRCC4, YIF1B, YTHDF2, YWHAB, YWHAZ, ZC3H3, ZC3HAV1, ZFAND3, ZFAND6, ZFR, ZMYM2, ZMYM4, ZNF124, ZNF280B, ZNF586, ZNF804B
